Set: BGT-226
Species: Homo sapiens
Database: Enrichr library LINCS L1000 Chem Pert Consensus Sigs
Set type: genes differentially expressed after treatment with a drug or compound
Resource: https://maayanlab.cloud/sigcom-lincs/#/Download

Up-regulated or higher (239):
ABCA1, ABCC3, ABCD4, ABHD11, ADPRM, AGAP1, AHNAK2, AIM2, ALG13, AMDHD2, AMIGO2, ANKRD10, ANKRD28, ANP32B, ASAP2, ASL, ATF4, ATG14, ATIC, BAG1, BHLHE41, CAMLG, CAPN3, CAPRIN2, CCDC93,
CCNB1IP1, CD55, CDK19, CDK5RAP3, CDK7, CEP57, CHI3L1, CHKB, CHMP4A, CIRBP, CLEC2B, CNPPD1, COL10A1, COL18A1, COL9A3, COPS2, CRBN, CSGALNACT1, CSNK2A2, CST1, CTSK, DALRD3, DCLK1, DDIT3, DEPP1,
DMTF1, DNAJB2, DST, DUSP3, DUSP4, DUSP5, DUSP6, DVL1, DYNC1H1, EEF2, EGFR, EIF2D, EIF3A, EIF3D, EIF3E, EIF3G, EIF3H, EIF3L, EIF4B, EIF5, EMP1, EXOC1, EZH1, FAM193A, FAM50A,
FAXDC2, FBXW4, FNBP4, FNTA, FOXD1, FXR1, GAB2, GADD45B, GATAD1, GCC2, GCFC2, GOLGA8A, GPATCH8, GPRC5A, GSAP, GTF2IRD1, GUSB, HBP1, HEBP1, HEXA, HGS, HMGA1, HMGA2, HSD17B11, HSPBAP1,
IFRD1, IFRD2, IGBP1, IGF2R, IMPDH2, IRS2, ITGA10, ITGA3, ITGA6, ITGB4, ITGBL1, ITPR3, JADE2, KCNN4, KLF5, KLF6, KLF7, KRT7, KYNU, LAMA3, LAMB3, LAMC2, LETMD1, LGALS3, LIAS,
LMO3, MAFF, MAP2K5, MARF1, MCUR1, MDN1, MET, MGAT4B, MGLL, MLPH, MMP7, MRPS2, MTA1, MUTYH, MYC, NCOR2, NLE1, NOP53, NPAS2, NPC1, NPDC1, NPIPA1, NPM1, NR2C1, NSA2,
NSUN5, NT5C2, NT5E, OLA1, PABPC4, PACS2, PARP6, PDGFA, PGGHG, PGLS, PHB2, PHIP, PIGP, PILRB, PLAU, PLPP2, PLXNA1, POLR1D, PPIE, PPP1R15A, PSPC1, PTPN2, PWP1, PXDC1, PYGB,
RALGDS, RASSF1, RBM34, RETREG2, RGS10, RGS17, RIOK3, RPL14, RPL36, RRAGD, RSL1D1, RUBCNL, S100P, SEMA3C, SH3YL1, SLC16A6, SLC20A1, SLC25A6, SLC35F2, SLC6A15, SNX6, SOD2, SORBS3, SPAG9, SPATA20,
SPOCK1, SPRY2, SPSB3, SQSTM1, SRPX, STX1A, STYXL1, SULT1C2, SUPT3H, SYNJ2, TEX10, TFPI, TGFB1I1, TGM2, TIMM9, TM4SF1, TMEM63A, TRIB1, TRMT1, TSC2, TSPAN4, TTC17, TUG1, TXNL4B, UAP1L1,
UBXN1, UPF3A, UPP1, UTP14A, UTP18, VAT1, VPS13C, VPS41, VPS51, VWA8, WASHC4, YBX3, ZFAND1, ZNF277

Down-regulated or lower (246):
ABAT, ABCB1, ABCD3, ACAT2, ACKR3, ACLY, ADI1, AKR1C3, ALDOC, ANPEP, AQP3, ARF4, ARG2, ARL3, ASF1B, ATAD2, ATP1B3, ATP5IF1, B4GAT1, BBOX1, BCHE, BIRC5, BST2, CA12, CALML4,
CAPZB, CCNA2, CD74, CDC25A, CDC42, CDK1, CDKN1A, CETN2, CFB, CNN3, COL4A5, COPB2, COX17, COX7B, COXFA4L2, CPE, CPOX, CRABP2, CSRP2, CSTA, CTSC, CXCL10, CYB5A, CYCS, CYP51A1,
DACH1, DCXR, DDIT4, DEFB1, DHCR24, DHCR7, DTL, EBP, ECI2, ELOVL6, EMP2, EPHX1, ERG28, ESR1, FABP6, FADS1, FADS2, FAM162A, FDFT1, FDPS, FEN1, FOLR1, G3BP1, GCH1, GCLM,
GDE1, GGH, GINS1, GINS2, GLIPR1, GSTA1, GSTA4, GSTM3, GTF2A2, HILPDA, HMGB3, HMGCR, HMGCS1, HMGN5, HMOX1, HSD17B7, HSDL2, HSPA4L, HSPB8, ICMT, IDH1, IDH2, IDI1, IFIT1, IGFBP2,
IGFBP5, INSIG1, ISG15, ISOC2, ITGA4, KDELR2, KIF20A, KPNA2, KRT13, KRT5, LBR, LGALS3BP, LMNB1, LSM1, MAD2L1, MAGED1, MANF, MAP2K6, MCM10, ME1, MED21, MEIS2, MFAP4, MGAT2, MLEC,
MLLT11, MSMO1, MYCBP, NAT1, NDUFA1, NDUFAB1, NDUFB2, NDUFB6, NDUFS6, NEIL3, NHERF1, NPY1R, NREP, NSDHL, NUCB2, OIP5, OLFML3, P4HA1, PARM1, PARP1, PBK, PCCB, PCK1, PCLAF, PCNA,
PCP4, PDIA3, PDIA4, PDZK1, PEG10, PELI1, PELO, PFKFB3, PFN2, PGAM1, PGD, PGK1, PHGDH, PIK3R3, PIR, PITX1, PLCB1, PLOD2, POLR3K, PPIC, PPP1R3C, PRDX1, PRDX2, PRKAR2B, PRPS1,
PSAT1, PSMD10, PTN, PYCR1, QPRT, RAB5IF, RAD51C, RBBP7, RBP1, RBX1, RCAN2, RDH11, RFC3, RIDA, RIT1, RPA3, RPP38, RRM2, S100A11, S100A4, S100A8, SAP30, SAR1B, SC5D, SCD,
SDC2, SDF2L1, SEC24D, SELENOT, SERP1, SESN1, SHCBP1, SIAH2, SKP2, SLC25A4, SLC31A1, SLC7A8, SMC2, SMCO4, SNRPG, SORD, SPRR3, SPTSSA, SQLE, SSR1, SSX2IP, STMN1, STXBP6, TBC1D9, TECR,
TFDP1, TFF3, TIGAR, TIMELESS, TIMM8B, TK1, TMEM14A, TMEM97, TMT1A, TNFAIP8, TRIM22, TSPAN13, TUBG1, TYMS, UBL5, UCHL1, UQCR10, WFDC2, WT1, ZNF274, ZWINT
